# BRD-K44227013_ponatinib_A549_24_h_1.11_um

Organism: Homo sapiens
Source: Harmonizome dataset LINCS L1000 CMAP Signatures of Differentially Expressed Genes for Small Molecules
Set type: small molecule perturbation
Association: gene-small molecule associations by differential expression of gene following small molecule perturbation
Measurement: gene expression by L1000 assay

Increased expression (6):
- ASNS (asparagine synthetase (glutamine-hydrolyzing))
- AUTS2 (activator of transcription and developmental regulator AUTS2)
- FDFT1 (farnesyl-diphosphate farnesyltransferase 1)
- IFI30 (IFI30 lysosomal thiol reductase)
- PHGDH (phosphoglycerate dehydrogenase)
- S100P (S100 calcium binding protein P)

Decreased expression (13):
- 1060P11.3
- CADM1 (cell adhesion molecule 1)
- CCL2 (C-C motif chemokine ligand 2)
- CLDN10 (claudin 10)
- DUSP6 (dual specificity phosphatase 6)
- EXOSC4 (exosome component 4)
- GAS1 (growth arrest specific 1)
- KRT6A (keratin 6A)
- MMP10 (matrix metallopeptidase 10)
- NR4A2 (nuclear receptor subfamily 4 group A member 2)
- SCGB1D2 (secretoglobin family 1D member 2)
- SCGB2A1 (secretoglobin family 2A member 1)
- TIPARP (TCDD inducible poly(ADP-ribose) polymerase)
